# Tranilast_NCI-H661

Organism: Homo sapiens
Source: Harmonizome dataset Tahoe Therapeutics Tahoe 100M Perturbation Atlas
Set type: drug perturbation
Association: gene-drug perturbation associations by differential expression of gene following drug perturbation
Measurement: gene expression by RNA-seq

Tranilast perturbation in NCI-H661 cell line (Tahoe Therapeutics)

Increased expression (100):
- COL11A1 (collagen type XI alpha 1 chain)
- CADM2 (cell adhesion molecule 2)
- IMMP2L (inner mitochondrial membrane peptidase subunit 2)
- NTM (neurotrimin)
- CTNNA2 (catenin alpha 2)
- ITGAV (integrin subunit alpha V)
- HSP90AB1 (heat shock protein 90 alpha family class B member 1)
- LRRC4C (leucine rich repeat containing 4C)
- VIM (vimentin)
- DST (dystonin)
- SIPA1L3 (signal induced proliferation associated 1 like 3)
- HMCN1 (hemicentin 1)
- GALNTL6 (polypeptide N-acetylgalactosaminyltransferase like 6)
- MDK (midkine)
- RPS8 (ribosomal protein S8)
- PRKDC (protein kinase, DNA-activated, catalytic subunit)
- SERBP1 (SERPINE1 mRNA binding protein 1)
- ADGRV1 (adhesion G protein-coupled receptor V1)
- SEMA3A (semaphorin 3A)
- ANKRD33B (ankyrin repeat domain 33B)
- NEBL (nebulette)
- CTNNA3 (catenin alpha 3)
- RPS16 (ribosomal protein S16)
- PARD3B (par-3 family cell polarity regulator beta)
- ATRX (ATRX chromatin remodeler)
- UACA (uveal autoantigen with coiled-coil domains and ankyrin repeats)
- UPP1 (uridine phosphorylase 1)
- SLIT2 (slit guidance ligand 2)
- CDH4 (cadherin 4)
- PCLO (piccolo presynaptic cytomatrix protein)
- LAMC1 (laminin subunit gamma 1)
- PHIP (PHIP subunit of CUL4-Ring ligase complex)
- FNDC3B (fibronectin type III domain containing 3B)
- RPS12 (ribosomal protein S12)
- HSPA9 (heat shock protein family A (Hsp70) member 9)
- HNRNPU (heterogeneous nuclear ribonucleoprotein U)
- NPM1 (nucleophosmin 1)
- POLR2B (RNA polymerase II subunit B)
- RPS6 (ribosomal protein S6)
- HSPD1 (heat shock protein family D (Hsp60) member 1)
- YWHAE (tyrosine 3-monooxygenase/tryptophan 5-monooxygenase activation protein epsilon)
- CCT5 (chaperonin containing TCP1 subunit 5)
- TRIO (trio Rho guanine nucleotide exchange factor)
- FMNL2 (formin like 2)
- RDX (radixin)
- MACF1 (microtubule actin crosslinking factor 1)
- BMPR2 (bone morphogenetic protein receptor type 2)
- PRTG (protogenin)
- JMJD1C (jumonji domain containing 1C)
- HNRNPC (heterogeneous nuclear ribonucleoprotein C)
- HSP90AA1 (heat shock protein 90 alpha family class A member 1)
- ZFP36L1 (ZFP36 like 1 zinc finger CCCH-type)
- NCAM2 (neural cell adhesion molecule 2)
- WASF2 (WASP family member 2)
- FBXO17 (F-box protein 17)
- SNX6 (sorting nexin 6)
- TPM3 (tropomyosin 3)
- MAP4 (microtubule associated protein 4)
- TENM3 (teneurin transmembrane protein 3)
- PRAG1 (PEAK1 related, kinase-activating pseudokinase 1)
- ROBO1 (roundabout guidance receptor 1)
- APLP2 (amyloid beta precursor like protein 2)
- CUX1 (cut like homeobox 1)
- ISG15 (ISG15 ubiquitin like modifier)
- HNRNPR (heterogeneous nuclear ribonucleoprotein R)
- EIF5B (eukaryotic translation initiation factor 5B)
- CAMTA1 (calmodulin binding transcription activator 1)
- SEMA3E (semaphorin 3E)
- CFL2 (cofilin 2)
- RTN4 (reticulon 4)
- KIF13A (kinesin family member 13A)
- HS3ST5 (heparan sulfate-glucosamine 3-sulfotransferase 5)
- SORBS2 (sorbin and SH3 domain containing 2)
- DNAJC5 (DnaJ heat shock protein family (Hsp40) member C5)
- VMP1 (vacuole membrane protein 1)
- ROCK1 (Rho associated coiled-coil containing protein kinase 1)
- SNX3 (sorting nexin 3)
- APOE (apolipoprotein E)
- SET (SET nuclear proto-oncogene)
- ZBTB20 (zinc finger and BTB domain containing 20)
- P4HB (prolyl 4-hydroxylase subunit beta)
- PABPC1 (poly(A) binding protein cytoplasmic 1)
- SLC38A2 (solute carrier family 38 member 2)
- RAPGEF2 (Rap guanine nucleotide exchange factor 2)
- ETV1 (ETS variant transcription factor 1)
- GARS1 (glycyl-tRNA synthetase 1)
- PBX3 (PBX homeobox 3)
- ERBB4 (erb-b2 receptor tyrosine kinase 4)
- FGF13 (fibroblast growth factor 13)
- ITGB1 (integrin subunit beta 1)
- SFTPA2 (surfactant protein A2)
- IRF2BP2 (interferon regulatory factor 2 binding protein 2)
- DOCK5 (dedicator of cytokinesis 5)
- CCN2 (cellular communication network factor 2)
- HERC4 (HECT and RLD domain containing E3 ubiquitin protein ligase 4)
- PCDH9 (protocadherin 9)
- MCL1 (MCL1 apoptosis regulator, BCL2 family member)
- GAPVD1 (GTPase activating protein and VPS9 domains 1)
- OSBPL10 (oxysterol binding protein like 10)
- SKIC3 (SKI3 subunit of superkiller complex)

Decreased expression (100):
- TOP2A (DNA topoisomerase II alpha)
- ARL6IP1 (ARL6 interacting reticulophagy regulator 1)
- CENPF (centromere protein F)
- ZNF292 (zinc finger protein 292)
- G2E3 (G2/M-phase specific E3 ubiquitin protein ligase)
- GPC3 (glypican 3)
- CKAP2 (cytoskeleton associated protein 2)
- MKI67 (marker of proliferation Ki-67)
- PEG10 (paternally expressed 10)
- FOXP2 (forkhead box P2)
- ZFAND3 (zinc finger AN1-type containing 3)
- CENPE (centromere protein E)
- KIF4A (kinesin family member 4A)
- CDH6 (cadherin 6)
- BACH2 (BACH transcriptional regulator 2)
- CDH10 (cadherin 10)
- MED13L (mediator complex subunit 13L)
- HP1BP3 (heterochromatin protein 1 binding protein 3)
- RPS3 (ribosomal protein S3)
- SGO2 (shugoshin 2)
- NFE2L2 (NFE2 like bZIP transcription factor 2)
- HNRNPH1 (heterogeneous nuclear ribonucleoprotein H1)
- SMC4 (structural maintenance of chromosomes 4)
- RLF (RLF zinc finger)
- TPX2 (TPX2 microtubule nucleation factor)
- GAPDH (glyceraldehyde-3-phosphate dehydrogenase)
- FIGN (fidgetin, microtubule severing factor)
- TRPS1 (transcriptional repressor GATA binding 1)
- NUCKS1 (nuclear casein kinase and cyclin dependent kinase substrate 1)
- ANLN (anillin, actin binding protein)
- BBX (BBX high mobility group box domain containing)
- SLC25A5 (solute carrier family 25 member 5)
- PRKD1 (protein kinase D1)
- ZNF385D (zinc finger protein 385D)
- HMGB2 (high mobility group box 2)
- RAD21 (RAD21 cohesin complex component)
- MTF2 (metal response element binding transcription factor 2)
- ATP5F1B (ATP synthase F1 subunit beta)
- TTC3 (tetratricopeptide repeat domain 3)
- USP3 (ubiquitin specific peptidase 3)
- FUBP1 (far upstream element binding protein 1)
- ABI2 (abl interactor 2)
- POLR2A (RNA polymerase II subunit A)
- ACTG1 (actin gamma 1)
- RAB3GAP1 (RAB3 GTPase activating protein catalytic subunit 1)
- NUSAP1 (nucleolar and spindle associated protein 1)
- KIF2C (kinesin family member 2C)
- GBE1 (1,4-alpha-glucan branching enzyme 1)
- SOX5 (SRY-box transcription factor 5)
- PRR11 (proline rich 11)
- IGF1R (insulin like growth factor 1 receptor)
- AP3B1 (adaptor related protein complex 3 subunit beta 1)
- ANXA2 (annexin A2)
- MRPS30 (mitochondrial ribosomal protein S30)
- BUB1 (BUB1 mitotic checkpoint serine/threonine kinase)
- ASXL1 (ASXL transcriptional regulator 1)
- MARCHF6 (membrane associated ring-CH-type finger 6)
- DYRK1A (dual specificity tyrosine phosphorylation regulated kinase 1A)
- GOLGA4 (golgin A4)
- PHF3 (PHD finger protein 3)
- PDGFC (platelet derived growth factor C)
- CKAP5 (cytoskeleton associated protein 5)
- H2AZ2 (H2A.Z variant histone 2)
- SF3B1 (splicing factor 3b subunit 1)
- YAP1 (Yes1 associated transcriptional regulator)
- FBXO11 (F-box protein 11)
- SLC25A3 (solute carrier family 25 member 3)
- PPP6R3 (protein phosphatase 6 regulatory subunit 3)
- ARHGAP15 (Rho GTPase activating protein 15)
- PSMD1 (proteasome 26S subunit, non-ATPase 1)
- TRERF1 (transcriptional regulating factor 1)
- CEP350 (centrosomal protein 350)
- CDC73 (cell division cycle 73)
- WDR70 (WD repeat domain 70)
- MEMO1 (mediator of cell motility 1)
- ECT2 (epithelial cell transforming 2)
- PTK2 (protein tyrosine kinase 2)
- TTK (TTK protein kinase)
- OSBPL8 (oxysterol binding protein like 8)
- TENT2 (terminal nucleotidyltransferase 2)
- ATP2B1 (ATPase plasma membrane Ca2+ transporting 1)
- RPL19 (ribosomal protein L19)
- DLGAP5 (DLG associated protein 5)
- ZSWIM6 (zinc finger SWIM-type containing 6)
- ZNF217 (zinc finger protein 217)
- FTL (ferritin light chain)
- TPI1 (triosephosphate isomerase 1)
- DIAPH3 (diaphanous related formin 3)
- UBR1 (ubiquitin protein ligase E3 component n-recognin 1)
- USP22 (ubiquitin specific peptidase 22)
- RTN3 (reticulon 3)
- RPLP1 (ribosomal protein lateral stalk subunit P1)
- RNGTT (RNA guanylyltransferase and 5'-phosphatase)
- CRISPLD1 (cysteine rich secretory protein LCCL domain containing 1)
- TUBA1B (tubulin alpha 1b)
- MIS18BP1 (MIS18 binding protein 1)
- MBNL1 (muscleblind like splicing regulator 1)
- PRP4K (pre-mRNA processing factor kinase PRP4K)
- PNISR (PNN interacting serine and arginine rich protein)
- EIF3H (eukaryotic translation initiation factor 3 subunit H)
